iopamidol
Homo sapiens, DSigDB

Evidence: expression signature from Connectivity Map microarrays

Down in HL60 cells (3):
SSX1, ZNF440, PDX1

Up in MCF7 cells (2):
- GINS4 (GINS complex subunit 4)
- ZNF652 (zinc finger protein 652)

Up in PC3 cells (1):
IRF9
